Organism: Homo sapiens
Source: Enrichr library LINCS L1000 Chem Pert Consensus Sigs
Set type: genes differentially expressed after treatment with a drug or compound
Resource: https://maayanlab.cloud/sigcom-lincs/#/Download

Up-regulated or higher (241):
SPIB, CDKN2A, SAR1B, CNIH1, UNC50, HDAC1, REXO2, ENOPH1, GNAS, MT2A, WASHC3, FDX1, ATP5F1E, RPS27L, TFDP1, RAD23B, PCLAF, RFC4, TFRC, GTPBP8, MT1H, C1D, IFI27, RGS4, CTH,
F5, RRM2, RTN2, RMI1, MRPS11, STK10, TPRKB, SRP54, PNO1, SEC24D, UCHL3, SLC20A1, HOXC6, MAOB, CLEC2B, AKR7A2, GOLM1, COMMD8, KRT7, CKS1B, AEN, SIDT2, CPS1, MRPS33, TRIM22,
AKAP9, AKAP12, AASDHPPT, KMO, MTMR9, CSTA, NOLC1, CDK1, SGK1, APOBEC3B, ADAM8, SLC43A3, MCUB, BHLHE41, MELK, RNASE3, STAR, UBA6, GLRX2, RUFY3, TAGLN2, EAPP, PIP5K1A, RBM48, MAIP1,
CD36, DSE, NFATC3, SPTSSA, COX7B, TNFRSF10B, STARD7, POSTN, SNRPG, AKR7A3, CAMK2N1, LYPLA1, MRPS35, ANXA10, MME, MBP, EEF1E1, XPOT, NKX3-1, MT1X, RAD51C, COL16A1, SH3YL1, PSMA6, AIMP2,
ACSL3, FKBP10, TIAL1, RBX1, MRE11, SPAG9, CRABP1, CPVL, GOLT1B, FANCI, E2F2, EGR3, IMPA1, SYCP2, HSD3B2, DLD, CILP, GOLGA8A, METTL5, ABCC5, POLG2, FAS, EFHD2, SLIRP, IDH3A,
SIX1, ISG15, TLR4, KRT8, MRPL13, PBK, PDE8A, DTL, MT1E, NAA50, TXNDC9, SAT1, RFK, PDLIM2, TLE4, HAL, ZWINT, VCPKMT, GABRP, MYO1B, CCNB1, COL9A3, OAT, THBS2, GOT1,
NID2, PSMB2, DLG5, TXN, SLC3A2, CDH2, APOC1, TOB1, PSMA4, PTS, ERBIN, MICALL1, TMX1, FAM3C, VASH1, ASNS, MUC16, SMPDL3A, KDM6A, SRPX, MT1F, COLEC11, IKBKE, NAT1, ACAT1,
AKR1B10, FABP5, RNF7, PCNA, TRAPPC3, HACD2, SNAI2, NUSAP1, RPP38, GGH, TYMS, NVL, MAD2L1, DEGS1, CHAC1, LAMP5, SMURF2, PTGES, BRIP1, CYP1B1, CSGALNACT2, BAZ1A, TIMM9, SMCO4, CD58,
MT1HL1, CGRRF1, TSPYL5, GGCT, COL8A2, SRGN, XPNPEP1, ASPN, LSM6, THY1, DCK, SOAT1, TRAF4, NDN, SEC23A, ELOC, PEG3, PFDN4, RPA3, CA2, SMC2, SLC16A1, LSM5, EFCAB11, TAF9,
ADAM12, CSE1L, RACGAP1, MT1G, COL3A1, RAB11FIP2, ATXN1, DMTF1, PSMA1, MOB4, PTP4A1, UCP2, PLXNA1, ME2, CTSG, IGF2BP3

Down-regulated or lower (242):
ITM2A, LTF, COQ8A, SOD2, BPHL, GRIA2, SNAP25, LAPTM4B, LPCAT1, PLCB4, PDZK1IP1, TMT1A, HMGCS1, AZGP1, S100A9, CCN2, CASP10, PRAME, S100A8, CYP4B1, GPC3, TGM2, ALDH1A1, C3, RNASE1,
NFE2L3, DACH1, LCN2, SH3GL2, MEF2C, RARRES2, ERAP2, ZSCAN18, KIF3B, LEF1, MMP7, CPM, PI3, EIF1AY, ABLIM1, MYLIP, CHI3L1, DDAH2, FGFR3, SERPINA1, ADAMTS1, EPHB2, MYO1D, ICAM1, CLIC5,
AUTS2, FAM107A, MDFIC, MECOM, STUB1, LEFTY1, MS4A4A, FSCN1, COLEC12, ACSM3, KANK1, AHCYL1, ROBO1, GNG11, TSPAN12, PFKFB3, ABHD17A, CXADR, CTSS, TMEM158, OLFM4, FZD5, MMP12, KLK10, G0S2,
TMOD1, APOLD1, SPP1, MANSC1, SERPINB6, ELOVL5, FOLR1, SCD, CSRP2, SYBU, PDGFD, IFITM1, CD200, VSNL1, MFAP3L, STON1, ARID5B, CES1, HSPB8, PLEKHA1, EDNRB, KLK11, NDNF, BMP4, TGM3,
MAP7, PROM1, ZNF91, ZKSCAN1, HPGD, DHCR24, HPGDS, TPM4, WNT5A, IL7R, ST6GAL1, CLDN1, TWIST1, INSIG1, SCAF11, NEU1, KIF20A, CAV1, SMAD7, HP, GZMB, TPSAB1, AGT, CBX7, MGP,
UCHL1, CACNA2D2, PGAM1, SDC2, EMP2, PIR, CDC20, SLC27A2, MLLT3, HSPB1, LMO3, DDAH1, CDA, TOX3, CHRDL1, FCGR2A, TUBA4A, ADAT1, TSPAN13, ID4, MMP3, REL, FLOT1, CRK, RSL1D1,
SRC, TPD52L1, SMARCD2, EIF3G, CD14, ZNF551, TGFBR2, FERMT1, SMAD6, MMP10, PITX1, ALDH1A2, NARF, SLC26A2, GLCE, PMP22, NDRG1, ALDH3A2, LRP4, GMPR, RPS4Y1, HSP90AA1, WIF1, GUCY1A1, PPM1H,
ASPH, CLU, CXCL3, CCNF, CFTR, NQO2, CCDC86, PTCH1, TOMM20, TUBB2B, KDM5D, SLPI, ST18, CDC37, GPX3, ID2, ADIRF, GLO1, RHOB, PROCR, ENPP2, TAF7, RCAN2, HOPX, SYT1,
RNF128, CTSZ, CEACAM6, EPHX1, PLBD1, LGR5, PRUNE2, PDZK1, HLA-E, PLN, CFI, RBPMS, PSIP1, ADGRG2, ID1, SPINT2, DIXDC1, TACC1, WFDC2, NCF2, TNNC1, CADPS2, UBXN7, GPRC5B, RRS1,
PLA2G2A, LIMCH1, MYLK, BMP2, CRCT1, LAMP3, TIMP3, ACKR3, PODXL, PCYOX1, SYNE1, GEM, KLF5, SCEL, TGFBR3, RBM34, HSPA1A

Set: Teroxirone
